LJP006 A549 24H-KIN001-043-0.37
Homo sapiens, Enrichr library LINCS L1000 Chem Pert

Set type: genes differentially expressed after treatment with a drug or compound
Resource: https://clue.io/

Up-regulated or higher (26):
ATF5 BEX1 CALML4 CBR3 CCP110 CD44 CLEC11A CPA3 CYP3A5 DAXX DMBT1 EXOSC4 FGFR2 FOSL1 GATA2 HSPH1 LARP1 LTF LYZ MAN1A1 MPO MSX1 TIPARP TPPP3 XPOT
YARS1

Down-regulated or lower (67):
- ADGRG1 (adhesion G protein-coupled receptor G1)
- AGR2 (anterior gradient 2, protein disulphide isomerase family member)
- AMIGO2 (adhesion molecule with Ig like domain 2)
- ATP1B1 (ATPase Na+/K+ transporting subunit beta 1)
- BCL6 (BCL6 transcription repressor)
- BNIP3L (BCL2 interacting protein 3 like)
- BTG1 (BTG anti-proliferation factor 1)
- CCN2 (cellular communication network factor 2)
- CCNG2 (cyclin G2)
- CD24 (CD24 molecule)
- CDH11 (cadherin 11)
- CDK19 (cyclin dependent kinase 19)
- CHST15 (carbohydrate sulfotransferase 15)
- CITED2 (Cbp/p300 interacting transactivator with ED-rich tail 2)
- CLEC2B (C-type lectin domain family 2 member B)
- CLU (clusterin)
- CRIM1 (cysteine rich transmembrane BMP regulator 1)
- CRYAB (crystallin alpha B)
- CSGALNACT1 (chondroitin sulfate N-acetylgalactosaminyltransferase 1)
- EIF5A (eukaryotic translation initiation factor 5A)
- ERBB2 (erb-b2 receptor tyrosine kinase 2)
- FBN2 (fibrillin 2)
- FN1 (fibronectin 1)
- GADD45B (growth arrest and DNA damage inducible beta)
- GLRX (glutaredoxin)
- H2AC6 (H2A clustered histone 6)
- HBP1 (HMG-box transcription factor 1)
- HOPX (HOP homeobox)
- IFI44L (interferon induced protein 44 like)
- IFITM1 (interferon induced transmembrane protein 1)
- IGF1R (insulin like growth factor 1 receptor)
- IGF2BP3 (insulin like growth factor 2 mRNA binding protein 3)
- IGFBP3 (insulin like growth factor binding protein 3)
- IGFBP4 (insulin like growth factor binding protein 4)
- KCNJ16 (potassium inwardly rectifying channel subfamily J member 16)
- LDOC1 (LDOC1 regulator of NFKB signaling)
- MAP7 (microtubule associated protein 7)
- MEGF9 (multiple EGF like domains 9)
- MT1F (metallothionein 1F)
- MT1X (metallothionein 1X)
- MYLK (myosin light chain kinase)
- MYOF (myoferlin)
- NEFH (neurofilament heavy chain)
- NNMT (nicotinamide N-methyltransferase)
- OAS1 (2'-5'-oligoadenylate synthetase 1)
- PAPSS2 (3'-phosphoadenosine 5'-phosphosulfate synthase 2)
- PDGFD (platelet derived growth factor D)
- PTN (pleiotrophin)
- RARRES1 (retinoic acid receptor responder 1)
- RBPMS (RNA binding protein, mRNA processing factor)
- SCGB2A2 (secretoglobin family 2A member 2)
- SERPINE1 (serpin family E member 1)
- SH3BGRL (SH3 domain binding glutamate rich protein like)
- SNAP25 (synaptosome associated protein 25)
- SYNM (synemin)
- TAGLN (transgelin)
- TFPI (tissue factor pathway inhibitor)
- TGFB2 (transforming growth factor beta 2)
- TGM2 (transglutaminase 2)
- TNFSF10 (TNF superfamily member 10)
- TPM1 (tropomyosin 1)
- TPM2 (tropomyosin 2)
- TSPAN13 (tetraspanin 13)
- TUBA1A (tubulin alpha 1a)
- USP6NL (USP6 N-terminal like)
- YPEL5 (yippee like 5)
- YWHAE (tyrosine 3-monooxygenase/tryptophan 5-monooxygenase activation protein epsilon)
